# LJP009 HA1E 24H-dabrafenib-0.37

Organism: Homo sapiens
Source: Enrichr library LINCS L1000 Chem Pert
Set type: genes differentially expressed after treatment with a drug or compound
Resource: https://clue.io/

Up-regulated or higher (38):
- ANXA10 (annexin A10)
- AREG (amphiregulin)
- ASNS (asparagine synthetase (glutamine-hydrolyzing))
- C2CD5 (C2 calcium dependent domain containing 5)
- CXCL14 (C-X-C motif chemokine ligand 14)
- DDIT4 (DNA damage inducible transcript 4)
- DEPP1 (DEPP autophagy regulator 1)
- DYRK3 (dual specificity tyrosine phosphorylation regulated kinase 3)
- EIF4EBP1 (eukaryotic translation initiation factor 4E binding protein 1)
- GARS1 (glycyl-tRNA synthetase 1)
- GDF15 (growth differentiation factor 15)
- GUCY1A1 (guanylate cyclase 1 soluble subunit alpha 1)
- ISYNA1 (inositol-3-phosphate synthase 1)
- ITGA6 (integrin subunit alpha 6)
- ITGB4 (integrin subunit beta 4)
- KRT14 (keratin 14)
- KRT17 (keratin 17)
- LAMA3 (laminin subunit alpha 3)
- MTHFD2 (methylenetetrahydrofolate dehydrogenase (NADP+ dependent) 2, methenyltetrahydrofolate cyclohydrolase)
- NIBAN1 (niban apoptosis regulator 1)
- NPIPB3 (nuclear pore complex interacting protein family member B3)
- NPTX2 (neuronal pentraxin 2)
- PCK2 (phosphoenolpyruvate carboxykinase 2, mitochondrial)
- PHGDH (phosphoglycerate dehydrogenase)
- PROM1 (prominin 1)
- PSAT1 (phosphoserine aminotransferase 1)
- S100A2 (S100 calcium binding protein A2)
- SERPINI1 (serpin family I member 1)
- SFRP4 (secreted frizzled related protein 4)
- SHMT2 (serine hydroxymethyltransferase 2)
- SKAP2 (src kinase associated phosphoprotein 2)
- SLC38A1 (solute carrier family 38 member 1)
- SLC7A11 (solute carrier family 7 member 11)
- SPRED2 (sprouty related EVH1 domain containing 2)
- STK39 (serine/threonine kinase 39)
- TESC (tescalcin)
- TFAP2A (transcription factor AP-2 alpha)
- WARS1 (tryptophanyl-tRNA synthetase 1)

Down-regulated or lower (32):
BNIP3, CA12, CCL2, CCL8, CCN2, CHD7, CILP, CITED2, CLIC3, CLIC5, CXCL12, DCN, DEGS1, EDN1, EMP3, IDI1, IFIT1, IGFBP3, INSIG1, LUM, MT1E, MT1H, MYB, MYL9, OPN3,
PLIN2, RALA, SERPINE1, SLC1A1, TBC1D31, TFPI2, ZNF274
